Set: Markers Of Gracile Nucleus In Myelencephalon PMID22996553
Species: Homo sapiens
Database: Enrichr library HDSigDB Human 2021
Study: PMID:22996553
Set type: gene signatures collected for Huntington's disease research
Resource: https://www.hdinhd.org/

Genes (24):
KCNJ16, NPSR1, SAMD3, GCM2, ZIC3, MPZL2, CDKN2A, ZNF880, CHRNA2, CHI3L1, TFCP2L1, FAT4, GRK1, LHX2, AJUBA, ALX1, TTR, CNKSR1, ADORA2B, TCF19, SLC13A4, CDKN2B, SMPX, TNN
